Gene set: Nafamostat (mesylate)_A-427
Species: Homo sapiens
Database: Harmonizome dataset Tahoe Therapeutics Tahoe 100M Perturbation Atlas
Description: Nafamostat (mesylate) perturbation in A-427 cell line (Tahoe Therapeutics)
Set type: drug perturbation
Association: gene-drug perturbation associations by differential expression of gene following drug perturbation
Measurement: gene expression by RNA-seq

Increased expression (100):
- HSP90AB1 (heat shock protein 90 alpha family class B member 1)
- HSP90AA1 (heat shock protein 90 alpha family class A member 1)
- NLGN1 (neuroligin 1)
- SEMA3A (semaphorin 3A)
- SCD (stearoyl-CoA desaturase)
- ANXA1 (annexin A1)
- RPS2 (ribosomal protein S2)
- RPL4 (ribosomal protein L4)
- RAB7A (RAB7A, member RAS oncogene family)
- HMGA2 (high mobility group AT-hook 2)
- EGR1 (early growth response 1)
- NAP1L1 (nucleosome assembly protein 1 like 1)
- AKAP12 (A-kinase anchoring protein 12)
- ENO1 (enolase 1)
- EHBP1 (EH domain binding protein 1)
- DST (dystonin)
- SET (SET nuclear proto-oncogene)
- SRRM2 (serine/arginine repetitive matrix 2)
- EZR (ezrin)
- RPS3 (ribosomal protein S3)
- TPM3 (tropomyosin 3)
- EIF4G1 (eukaryotic translation initiation factor 4 gamma 1)
- TPI1 (triosephosphate isomerase 1)
- RPS12 (ribosomal protein S12)
- ADIPOR2 (adiponectin receptor 2)
- YBX3 (Y-box binding protein 3)
- HNRNPA1 (heterogeneous nuclear ribonucleoprotein A1)
- CCN2 (cellular communication network factor 2)
- PTMA (prothymosin alpha)
- MKI67 (marker of proliferation Ki-67)
- PRRC2C (proline rich coiled-coil 2C)
- MACF1 (microtubule actin crosslinking factor 1)
- PITPNC1 (phosphatidylinositol transfer protein cytoplasmic 1)
- HSP90B1 (heat shock protein 90 beta family member 1)
- HDGF (heparin binding growth factor)
- TFPI (tissue factor pathway inhibitor)
- KPNB1 (karyopherin subunit beta 1)
- DNAJC5 (DnaJ heat shock protein family (Hsp40) member C5)
- LOC102724023 (glutamine amidotransferase class 1 domain containing 3B)
- PA2G4 (proliferation-associated 2G4)
- BIRC3 (baculoviral IAP repeat containing 3)
- PDGFC (platelet derived growth factor C)
- KRR1 (KRR1 small subunit processome component)
- HLA-A (major histocompatibility complex, class I, A)
- ASPH (aspartate beta-hydroxylase)
- EEF2 (eukaryotic translation elongation factor 2)
- NEBL (nebulette)
- ERC1 (ELKS/RAB6-interacting/CAST family member 1)
- JMJD1C (jumonji domain containing 1C)
- CENPF (centromere protein F)
- TOP2A (DNA topoisomerase II alpha)
- RBM39 (RNA binding motif protein 39)
- SRGAP1 (SLIT-ROBO Rho GTPase activating protein 1)
- RPL18 (ribosomal protein L18)
- RPL26 (ribosomal protein L26)
- CRIM1 (cysteine rich transmembrane BMP regulator 1)
- EIF4G3 (eukaryotic translation initiation factor 4 gamma 3)
- HNRNPC (heterogeneous nuclear ribonucleoprotein C)
- RACK1 (receptor for activated C kinase 1)
- EIF3A (eukaryotic translation initiation factor 3 subunit A)
- ERBB4 (erb-b2 receptor tyrosine kinase 4)
- ANKRD12 (ankyrin repeat domain 12)
- KIF5B (kinesin family member 5B)
- CSNK1A1 (casein kinase 1 alpha 1)
- DOCK1 (dedicator of cytokinesis 1)
- RAD23A (RAD23 nucleotide excision repair protein A)
- XRCC5 (X-ray repair cross complementing 5)
- ZNF146 (zinc finger protein 146)
- HIVEP2 (HIVEP zinc finger 2)
- SMURF2 (SMAD specific E3 ubiquitin protein ligase 2)
- DPYD (dihydropyrimidine dehydrogenase)
- ANKRD11 (ankyrin repeat domain 11)
- AKAP9 (A-kinase anchoring protein 9)
- CUBN (cubilin)
- UAP1 (UDP-N-acetylglucosamine pyrophosphorylase 1)
- FAM177A1 (family with sequence similarity 177 member A1)
- BRD2 (bromodomain containing 2)
- RERE (arginine-glutamic acid dipeptide repeats)
- CELF2 (CUGBP Elav-like family member 2)
- SERBP1 (SERPINE1 mRNA binding protein 1)
- ZSWIM6 (zinc finger SWIM-type containing 6)
- PPP1R15A (protein phosphatase 1 regulatory subunit 15A)
- PMEPA1 (prostate transmembrane protein, androgen induced 1)
- TLN1 (talin 1)
- VIM (vimentin)
- ACTG1 (actin gamma 1)
- PRRC2A (proline rich coiled-coil 2A)
- CHD4 (chromodomain helicase DNA binding protein 4)
- HNRNPDL (heterogeneous nuclear ribonucleoprotein D like)
- CCT4 (chaperonin containing TCP1 subunit 4)
- USP53 (ubiquitin specific peptidase 53)
- MARCHF4 (membrane associated ring-CH-type finger 4)
- EIF5B (eukaryotic translation initiation factor 5B)
- NHSL1 (NHS like 1)
- SETX (senataxin)
- HDAC9 (histone deacetylase 9)
- RPS18 (ribosomal protein S18)
- DSPP (dentin sialophosphoprotein)
- LRRFIP1 (LRR binding FLII interacting protein 1)
- RAD50 (RAD50 double strand break repair protein)

Decreased expression (100):
- GAPDH (glyceraldehyde-3-phosphate dehydrogenase)
- TPT1 (tumor protein, translationally-controlled 1)
- DKK1 (dickkopf Wnt signaling pathway inhibitor 1)
- MDM2 (MDM2 proto-oncogene)
- ATP5F1B (ATP synthase F1 subunit beta)
- AHNAK (AHNAK nucleoprotein)
- PCNP (PEST proteolytic signal containing nuclear protein)
- CXADR (CXADR cell adhesion molecule)
- NDUFV2 (NADH:ubiquinone oxidoreductase core subunit V2)
- RPS23 (ribosomal protein S23)
- RPL38 (ribosomal protein L38)
- KDM3A (lysine demethylase 3A)
- CPOX (coproporphyrinogen oxidase)
- STARD4 (StAR related lipid transfer domain containing 4)
- RPS24 (ribosomal protein S24)
- RPL19 (ribosomal protein L19)
- MGAT4C (MGAT4 family member C)
- ZNF217 (zinc finger protein 217)
- SETD5 (SET domain containing 5)
- ADGRG6 (adhesion G protein-coupled receptor G6)
- RPLP0 (ribosomal protein lateral stalk subunit P0)
- RPS15 (ribosomal protein S15)
- POLR2A (RNA polymerase II subunit A)
- NEK7 (NIMA related kinase 7)
- BIRC2 (baculoviral IAP repeat containing 2)
- HSPA5 (heat shock protein family A (Hsp70) member 5)
- RICTOR (RPTOR independent companion of MTOR complex 2)
- MARCHF6 (membrane associated ring-CH-type finger 6)
- TXNRD1 (thioredoxin reductase 1)
- RPL8 (ribosomal protein L8)
- MYL12B (myosin light chain 12B)
- MMP12 (matrix metallopeptidase 12)
- TMSB10 (thymosin beta 10)
- HNRNPA2B1 (heterogeneous nuclear ribonucleoprotein A2/B1)
- GASK1B (golgi associated kinase 1B)
- PDE4B (phosphodiesterase 4B)
- UBC (ubiquitin C)
- EIF4A2 (eukaryotic translation initiation factor 4A2)
- HMGA1 (high mobility group AT-hook 1)
- PPP1CB (protein phosphatase 1 catalytic subunit beta)
- ECT2 (epithelial cell transforming 2)
- RPL36A (ribosomal protein L36a)
- AREG (amphiregulin)
- MAP3K2 (mitogen-activated protein kinase kinase kinase 2)
- SMCHD1 (structural maintenance of chromosomes flexible hinge domain containing 1)
- TRMT112 (tRNA methyltransferase activator subunit 11-2)
- ZFR (zinc finger RNA binding protein)
- CANX (calnexin)
- CNOT1 (CCR4-NOT transcription complex subunit 1)
- NUCKS1 (nuclear casein kinase and cyclin dependent kinase substrate 1)
- RPS27A (ribosomal protein S27a)
- AP3B1 (adaptor related protein complex 3 subunit beta 1)
- IL6ST (interleukin 6 cytokine family signal transducer)
- TAF15 (TATA-box binding protein associated factor 15)
- SBNO1 (strawberry notch homolog 1)
- RPL7 (ribosomal protein L7)
- RPS21 (ribosomal protein S21)
- SLC38A2 (solute carrier family 38 member 2)
- TNPO1 (transportin 1)
- CHCHD2 (coiled-coil-helix-coiled-coil-helix domain containing 2)
- IFIH1 (interferon induced with helicase C domain 1)
- RPL34 (ribosomal protein L34)
- RPS29 (ribosomal protein S29)
- PARD6B (par-6 family cell polarity regulator beta)
- RAB1A (RAB1A, member RAS oncogene family)
- RPLP1 (ribosomal protein lateral stalk subunit P1)
- H3-3B (H3.3 histone B)
- RPL32 (ribosomal protein L32)
- KLHL24 (kelch like family member 24)
- SLC2A3 (solute carrier family 2 member 3)
- CCNI (cyclin I)
- UHMK1 (U2AF homology motif kinase 1)
- PTGES3 (prostaglandin E synthase 3)
- ADNP (activity dependent neuroprotector homeobox)
- FBXL20 (F-box and leucine rich repeat protein 20)
- NF1 (neurofibromin 1)
- COPB2 (coat protein complex I subunit beta 2)
- ETNK1 (ethanolamine kinase 1)
- WWOX (WW domain containing oxidoreductase)
- VDAC1 (voltage dependent anion channel 1)
- BRWD1 (bromodomain and WD repeat domain containing 1)
- USP9X (ubiquitin specific peptidase 9 X-linked)
- HSPB1 (heat shock protein family B (small) member 1)
- P4HA1 (prolyl 4-hydroxylase subunit alpha 1)
- RPS25 (ribosomal protein S25)
- TMEM123 (transmembrane protein 123)
- NEMF (nuclear export mediator factor)
- RPL11 (ribosomal protein L11)
- H2AZ1 (H2A.Z variant histone 1)
- ARHGAP12 (Rho GTPase activating protein 12)
- PPDPF (pancreatic progenitor cell differentiation and proliferation factor)
- VPS8 (VPS8 subunit of CORVET complex)
- FXR1 (FMR1 autosomal homolog 1)
- PDK4 (pyruvate dehydrogenase kinase 4)
- RHOA (ras homolog family member A)
- NIPSNAP2 (nipsnap homolog 2)
- ITGB1 (integrin subunit beta 1)
- HNRNPK (heterogeneous nuclear ribonucleoprotein K)
- GFPT1 (glutamine--fructose-6-phosphate transaminase 1)
- RPS16 (ribosomal protein S16)
